Potential Determined Level Subsets GSE125099 3
Mus musculus, Enrichr library RNAseq Automatic GEO Signatures Mouse

Study: GSE125099
Set type: genes differentially expressed between conditions of a GEO RNA-seq study

Up-regulated or higher (250):
1700025G04Rik, Abcb9, Ccr10, Acot7, Adora2a, Ahnak, AIM1, Angptl4, Ank, Anxa2, Apobec3, Apobr, Aqp9, Arhgap26, Arhgef3, Arl4d, Arsb, Atf6, Baiap3, Bbc3, Bbs9, BC035044, Bcl2l1, Bsn, Ca11,
Ccdc180, Ccl3, Ccl5, Ccr2, Ccr5, Cd101, Cd160, Cd22, Cd28, Cd38, Cd44, Cd5, Cd6, Cdc25b, Cdc42ep3, Cdca7l, Cdk5rap3, Chsy1, Cipc, Cldnd1, Cnot6l, Cobll1, Coro2a, Cracdl, Cst7,
Ctla2a, Ctla2b, Ctsw, Cxcr3, Cxcr5, Dapk2, Hrh2, Dmrta1, Dop1b, Dstn, Dusp5, Efhd2, Endod1, Entpd1, Eomes, Errfi1, F2r, F2rl1, Fam174b, Fasl, Fcgr2b, Fcgrt, Fgf13, Fgr, Fibcd1,
G0s2, Gab3, Gata6, Gem, Gimap4, Gm5157, Gnptab, Gpc1, Gpr15, Gpr160, Gpr174, Gpr183, Gramd2b, Gsap, Gsto1, Gzmk, Gzmm, H2az1, Haspin, Hip1r, Hmgb2, Hopx, Hs3st3b1, Dap, Ifitm10,
Ifngr1, Ighd, Ikzf3, Il10ra, Il10rb, Il18rap, Il2rb, Il4ra, Il7r, Irf8, Itgad, Itgax, Itgb1, Itih5, Itm2a, Jaml, Katnb1, Kcnj8, Kcnk5, Klhl5, Klra1, Klra13-ps, Klra3, Klra4, Klra5,
Klra6, Klra7, Klra8, Klra9, Klre1, Lair1, Lancl3, Lax1, Lgals1, Lgalsl, Lpin1, Ly6c2, Lysmd2, Malt1, Mapre2, Me2, Ms4a4c, Myb, Myo1f, Nkg7, Nmnat2, Nod1, Nrarp, Nrp2, Id3,
Osbpl3, Osbpl5, Pde2a, Pdgfb, Pear1, Pfkp, Pglyrp1, Phf13, Pik3ap1, Pim2, Plac8, Pld4, Plek, Plekhg3, Pltp, Pmaip1, Pogk, Pou6f1, Ppm1j, Ppp3cc, Prag1, Prr13, Prss12, Ptp4a3, Ptpn22,
Ptpn4, Pvrig, Pxylp1, Qrfp, Racgap1, Rasl12, Reck, Rgs3, Rhoc, Rhoq, Rnf138, Rnf43, RP23-145I16.3, Rpl29, Rptor, Runx2, S100a4, S100a6, S1pr5, Samd3, Scart1, Scart2, Scimp, Sla, Serpina3f,
Serpina3g, Serpinb6b, Sh2d1a, Sh2d2a, Sh2d3c, Sh3bp2, Sidt1, Slamf7, Slc25a53, Slc26a11, Slc37a2, Slc43a1, Slc75a1, Slc9a7, Smad3, Snrpn, Sntb2, Snx10, Snx9, Xdh, Spin2c, St3gal6, Stard10, Stat4, Sub1,
Sypl1, Sytl2, Tasl, Tbx21, Tdrd7, Thtpa, Tjp2, Tm6sf1, Tmem243, Tmem37, Tmem51, Tnfsf14, Tnfsf8, Trgc2, Trgv2, Tspan4, Txndc5, Ubash3b, Unc5cl, Usp48, Wdr95, Xcl1, Zcchc18, Zfp296, Zyx

Down-regulated or lower (250):
Abca3, Abhd15, Abhd8, AC109138.1, Ccr9, Acsl3, Actn2, Acvrl1, Adgrg3, Afap1, Aldh3b1, Alkbh4, Als2cl, Amigo2, Ampd1, Anxa5, Aopep, Apbb1, Apobec1, Arhgef11, Art4, Bace1, Baiap2, Bcl11b, Btg1,
Ca2, Carns1, Ccdc134, Ccdc22, Ccr7, Cd1d1, Cd200r1, Cd226, Cd247, Cd81, Cd8a, Cd8b1, Cd9, Cdc42se2, Cdk2, Cep97, Cnn3, Cpm, Cripto, Csrp1, Scp2, Ctsl, Cyp2s1, Cyp51, Ddc,
Dgka, Dnaaf11, Dntt, Dtx1, Dusp10, Eif4e3, Emid1, Emilin1, Emp3, Ephb6, Ephx1, Eya2, Fads1, Fam240a, Fam241a, Fas, Fdps, Frmd6, G430095P16Rik, Galnt6, Gbp6, Ggt5, Ggta1, Gm8369, Gnb4,
Gorasp1, Gpd2, Gpr34, Gpr68, Gpr83, Gprin3, Gramd1a, Grap2, Gsn, Gstm1, Gtf2ird1, Gucd1, Gypc, H2-DMa, H2ac25, Hmgcs1, Hpcal1, Hsdl1, Idh2, Idi1, Ifngr2, Igf1r, Igfbp4, Igflr1, Igtp,
Iigp1, Inpp4b, Irf6, Itga4, Itgae, Itgb7, Itk, Kcna2, Kcnh3, Kcnn4, Kif23, Kiz, Klf13, Ldhb, Ldlr, Lef1, Lrig1, Lrrc1, Lrrc42, Lrrc45, Lrrc75b, Lypd6b, Lztfl1, Map3k14, Map4k2,
Map7, Matk, Mettl8, Mettl9, Minpp1, Mtss1, Nab2, Ncf1, Nfam1, Nipa1, Nipal1, Npc2, Ntrk3, Nucb2, Orai2, Pacs2, Pank4, Paqr7, Pard6g, Patj, Pck2, Pcsk1, Pde4b, Pde4d, Pdk1,
Pdlim4, Pecam1, Pgghg, Ggt1, Pik3ip1, Pip4k2a, Pak1, Plaur, Plekho1, Ppp1r3f, Prickle1, Prmt2ip, Ptov1, Pycr1, Qtrt1, Rab3ip, Rad9a, Ralb, Ralgps2, Ramp1, Ramp3, Rarg, Rcan3, Rcn3, Rflnb,
Rfx1, Rgcc, Rgs14, Rhoh, Rnf167, Rps6ka2, Rrad, Rufy2, Selenop, Sesn1, Sgk3, Sh3bp1, Sh3bp5, Slamf1, Slc12a7, Slc16a5, Slc28a2b, Slc35b3, Slc49a4, Slc6a19, Smg9, Snrk, Sorcs2, Sox4, Spsb1,
Sqle, Sqor, Srebf2, Ssbp2, Ssbp3, St8sia1, Stat1, Stt3b, Stx2, Tab1, Tap1, Tdrd5, Tdrkh, Tdrp, Tesc, Tgfbr3, Tgtp1, Tgtp2, Timp2, Tiparp, Tle1, Tmem120b, Tmem154, Tmem50b, Tmem59,
Tmem9, Tmie, Trat1, Trib2, Trp53i11, Trp53i13, Trpm1, Tsc22d3, Tspan13, Tspan3, Tspan32, Tuba1a, Tubb2a, Twsg1, Txndc15, Usp28, Usp6nl, Vsir, Wls, Wnt5b, Xkrx, Ypel3, Yy2, Zfp1, Znrf1
